Organism: Homo sapiens
Source: Harmonizome dataset LINCS L1000 CMAP Chemical Perturbation Consensus Signatures
Set type: small molecule perturbation
Association: gene-small molecule associations by differential expression of gene following small molecule perturbation
Measurement: gene expression by L1000 assay

Increased expression (19):
- ATG4A (autophagy related 4A cysteine peptidase)
- TRIP11 (thyroid hormone receptor interactor 11)
- LMO2 (LIM domain only 2)
- TBK1 (TANK binding kinase 1)
- ZFP36L2 (ZFP36 like 2 zinc finger CCCH-type)
- NCKAP1L (NCK associated protein 1 like)
- DDX1 (DEAD-box helicase 1)
- PSMD9 (proteasome 26S subunit, non-ATPase 9)
- TBX19 (T-box transcription factor 19)
- CDK19 (cyclin dependent kinase 19)
- NRIP1 (nuclear receptor interacting protein 1)
- PRDM4 (PR/SET domain 4)
- TNFRSF1A (TNF receptor superfamily member 1A)
- HNRNPA1 (heterogeneous nuclear ribonucleoprotein A1)
- CD300C (CD300c molecule)
- EPHB3 (EPH receptor B3)
- CENPE (centromere protein E)
- SETD2 (SET domain containing 2, histone lysine methyltransferase)
- RIT1 (Ras like without CAAX 1)

Decreased expression (23):
- TGFBR2 (transforming growth factor beta receptor 2)
- PTPN14 (protein tyrosine phosphatase non-receptor type 14)
- LDHA (lactate dehydrogenase A)
- RAB27B (RAB27B, member RAS oncogene family)
- TIMP1 (TIMP metallopeptidase inhibitor 1)
- DCBLD2 (discoidin, CUB and LCCL domain containing 2)
- PGAP6 (post-GPI attachment to proteins 6)
- C1orf56 (chromosome 1 open reading frame 56)
- PACS1 (phosphofurin acidic cluster sorting protein 1)
- EML4 (EMAP like 4)
- NKX2-1 (NK2 homeobox 1)
- PPP3CA (protein phosphatase 3 catalytic subunit alpha)
- UXS1 (UDP-glucuronate decarboxylase 1)
- ESRP1 (epithelial splicing regulatory protein 1)
- SNAI2 (snail family transcriptional repressor 2)
- H2AZ2 (H2A.Z variant histone 2)
- FHOD3 (formin homology 2 domain containing 3)
- ANXA3 (annexin A3)
- SRR (serine racemase)
- EPCAM (epithelial cell adhesion molecule)
- CALCRL (calcitonin receptor like receptor)
- FOXRED2 (FAD dependent oxidoreductase domain containing 2)
- EPB41L4B (erythrocyte membrane protein band 4.1 like 4B)

Gene set: BRD-K77140830
